Organism: Homo sapiens
Source: ChEA3 benchmark signatures
Content: genes that go up after a single transcription factor is knocked out, knocked down or overexpressed (GEO study)

Genes (441):
ABCE1, ABHD17B, ABLIM1, ACTB, ADAR, ADD2, ADGRL2, ADGRV1, ADSL, AGO1, ALDH3A2, ALMS1, AMD1, ANAPC1, ANLN, ANOS1, API5, AQR, ARFGEF1, ARL5B, ARL6IP1, ARPP19, ASCC3, ATP5F1A, ATP5F1B,
ATP5MC3, ATP5PB, AZIN1, BAZ2B, BCLAF1, BLM, BMPR1A, BOD1L1, BTN3A3, BUB1, BUB1B, BUB3, BZW1, C1QBP, CALD1, CALM2, CAND1, CANX, CAPRIN1, CASP3, CCNG1, CCT2, CCT3, CCT4, CCT5,
CCT6A, CCT8, CD24, CD9, CEBPZ, CEMIP2, CENPE, CENPF, CFL1, CLIC4, CLTC, CNOT1, COX7C, COXFA4, CRYBG3, CSDE1, CSE1L, CTSC, CXADR, CYCS, DCLK1, DCP2, DDX18, DDX21, DDX3X,
DDX5, DDX6, DEK, DHFR, DHX15, DHX9, DNAJB6, DPPA4, DPYSL3, DSEL, DST, ECT2, EEF1A1, EEF1B2, EIF1AX, EIF4A1, EIF4G2, EIF5, EIF5A, EIF6, ENO1, EPRS1, ERH, F2RL1, FANCD2,
FANCI, FAT1, FEM1B, FLNA, FOXN3, FZD9, G3BP1, GALNT18, GAPDH, GART, GCNT2, GDI2, GLS2, GNL3, GPM6B, GRID2, GSTP1, H1-2, H1-3, H1-4, H1-5, H2AC11, H2AC12, H2AC13, H2AC14,
H2AC17, H2AC18, H2AC19, H2AC4, H2AC6, H2AC8, H2AZ1, H2BC11, H2BC12, H2BC14, H2BC17, H2BC18, H2BC21, H2BC3, H2BC4, H2BC5, H2BC6, H2BC7, H2BC8, H2BC9, H3C10, H3C12, H3C13, H3C14, H3C15,
H3C2, H3C3, H3C6, H3C7, H3C8, H4C11, H4C14, H4C16, H4C2, H4C3, H4C4, H4C5, H4C6, H4C8, H4C9, HAUS6, HEATR1, HELLS, HINT1, HMGB1, HMGB3, HMGN2, HNRNPA1, HNRNPC, HNRNPDL,
HNRNPK, HNRNPL, HNRNPM, HPGD, HSP90AA1, HSP90AB1, HSP90B1, HSPA4, HSPA8, HSPA9, HSPD1, HSPE1, HYCC1, IARS1, IDE, ILF3, IPO5, IPO7, IQGAP2, ITPR2, JMJD1C, KAT7, KIF1A, KIF20B, KNL1,
KNTC1, KPNA2, L1TD1, LARS1, LDHB, LRAT, LRPPRC, MACC1, MACF1, MAPK6, MATR3, MCM3, MCM4, MDH1, MDN1, MRS2, MSH2, MT-ATP6, MT-CO2, MT-CO3, MT-CYB, MT-ND1, MT-ND2, MT-ND4, MT-ND5,
MTRNR2L1, MTRNR2L10, MTRNR2L11, MTRNR2L6, MTRNR2L8, MYL6, NAA15, NAA50, NACA, NANOG, NAP1L1, NARS1, NASP, NCAPG, NCKAP1, NDC1, NDUFS5, NEBL, NFE2L3, NLGN4X, NLN, NOP56, NPM1, NREP, NRIP1,
NRSN1, NUCKS1, NUCLEOLIN, NUDCD1, NUDT21, NUFIP2, NUP155, NUP160, NUP205, OLFML3, OSBPL8, P2RY1, PAICS, PANK3, PAPOLA, PARP1, PAWR, PCDH11X, PCNA, PDPK1, PEBP1, PGK1, PHB1, PHC1, PHIP,
PHLDA1, PLCG2, PLLP, PLS3, PMAIP1, POLR2B, POLR3G, POU5F1, PPA1, PPEF2, PPIA, PPP2R1B, PRDX1, PREX2, PRKDC, PSAT1, PSIP1, PSMD1, PTAR1, PTMA, PTPN18, PTPN4, PTPRZ1, QSER1, RABGAP1L,
RABGGTB, RACK1, RAN, RANBP1, RANBP2, RCC2, RIMBP3C, RMRP, RPL10A, RPL14, RPL15, RPL17, RPL19, RPL22, RPL23, RPL23A, RPL26, RPL27, RPL29, RPL3, RPL30, RPL31, RPL32, RPL35, RPL35A,
RPL37A, RPL39, RPL4, RPL5, RPL6, RPL7, RPL7A, RPL8, RPLP0, RPLP2, RPS10, RPS11, RPS14, RPS15, RPS15A, RPS17, RPS19, RPS20, RPS23, RPS25, RPS27A, RPS29, RPS3A, RPS4X, RPS4Y1,
RPS5, RPS6, RPS7, RPS8, RPSA, RRM1, RRM2B, RSL1D1, RSL24D1, RYR2, S100A9, SACS, SEMA6A, SEPHS1, SEPTIN11, SERBP1, SERINC5, SESN3, SET, SF3A3, SF3B1, SGCG, SINHCAF, SLC16A1, SLC25A21,
SLC2A3, SLC39A10, SLC4A7, SLC9A7, SMC3, SMC4, SNRPN, SNX5, SRP9, SRPK1, SRSF1, SRSF10, SRSF3, SRSF7, ST13, STK26, SUCLA2, SUPT16H, SYNE2, TAGLN, TARS1, TCEA1P2, TCF7L2, TCP1, TERF1,
TMEM132B, TMSB4X, TNPO1, TOP2A, TPI1, TPM3, TPP2, TPR, TRIM2, TRPM7, TUBA1B, TUBB2A, TUBB2B, TXNRD1, U2SURP, UBA52, UBC, UBR5, UCHL1, UGP2, UQCRH, USP44, UTRN, VASH2, VCAN,
VMA21, VPS13C, WDHD1, XPO1, XPO4, XPOT, XRCC5, XRCC6, XRN2, YWHAQ, ZBTB44, ZNF121, ZNF207, ZNF322P1, ZNF75A, ZNF770

Experiment: ZNF503 SHRNA H1 HUMAN GSE69618 DAY2 RNASEQ UP
